Organism: Homo sapiens
Source: Harmonizome dataset Tahoe Therapeutics Tahoe 100M Perturbation Atlas
Set type: drug perturbation
Association: gene-drug perturbation associations by differential expression of gene following drug perturbation
Measurement: gene expression by RNA-seq

Increased expression (100):
- LMO7 (LIM domain 7)
- SPTBN1 (spectrin beta, non-erythrocytic 1)
- MACC1 (MET transcriptional regulator MACC1)
- EZR (ezrin)
- FOS (Fos proto-oncogene, AP-1 transcription factor subunit)
- MBNL2 (muscleblind like splicing regulator 2)
- HSP90B1 (heat shock protein 90 beta family member 1)
- DSCAM (DS cell adhesion molecule)
- MYO1E (myosin IE)
- CANX (calnexin)
- BTBD9 (BTB domain containing 9)
- DSPP (dentin sialophosphoprotein)
- CCNL1 (cyclin L1)
- SEC31A (SEC31 homolog A, COPII component)
- ATP1B1 (ATPase Na+/K+ transporting subunit beta 1)
- SQSTM1 (sequestosome 1)
- HSPA5 (heat shock protein family A (Hsp70) member 5)
- YWHAZ (tyrosine 3-monooxygenase/tryptophan 5-monooxygenase activation protein zeta)
- NAMPT (nicotinamide phosphoribosyltransferase)
- EPS8 (EGFR pathway substrate 8, signaling adaptor)
- AFF1 (ALF transcription elongation factor 1)
- P4HA1 (prolyl 4-hydroxylase subunit alpha 1)
- NEDD9 (neural precursor cell expressed, developmentally down-regulated 9)
- GFPT1 (glutamine--fructose-6-phosphate transaminase 1)
- DNAJC3 (DnaJ heat shock protein family (Hsp40) member C3)
- TNFRSF10B (TNF receptor superfamily member 10b)
- KLF6 (KLF transcription factor 6)
- JUN (Jun proto-oncogene, AP-1 transcription factor subunit)
- TOP2A (DNA topoisomerase II alpha)
- CTNNB1 (catenin beta 1)
- CDHR2 (cadherin related family member 2)
- TJP1 (tight junction protein 1)
- ANXA1 (annexin A1)
- PHACTR4 (phosphatase and actin regulator 4)
- GRK3 (G protein-coupled receptor kinase 3)
- ZNF292 (zinc finger protein 292)
- STK24 (serine/threonine kinase 24)
- ITPKC (inositol-trisphosphate 3-kinase C)
- IRF1 (interferon regulatory factor 1)
- B2M (beta-2-microglobulin)
- ARL6IP1 (ARL6 interacting reticulophagy regulator 1)
- MGAT5 (alpha-1,6-mannosylglycoprotein 6-beta-N-acetylglucosaminyltransferase)
- RAB11FIP1 (RAB11 family interacting protein 1)
- PHF3 (PHD finger protein 3)
- DUSP10 (dual specificity phosphatase 10)
- MYH9 (myosin heavy chain 9)
- SPAG9 (sperm associated antigen 9)
- EIF2AK3 (eukaryotic translation initiation factor 2 alpha kinase 3)
- PGK1 (phosphoglycerate kinase 1)
- TSC22D1 (TSC22 domain family member 1)
- ERRFI1 (ERBB receptor feedback inhibitor 1)
- SEC24D (SEC24 homolog D, COPII component)
- ERN1 (endoplasmic reticulum to nucleus signaling 1)
- GOLGB1 (golgin B1)
- ERC2 (ELKS/RAB6-interacting/CAST family member 2)
- BCLAF1 (BCL2 associated transcription factor 1)
- SCD (stearoyl-CoA desaturase)
- SPATA13 (spermatogenesis associated 13)
- TRIM2 (tripartite motif containing 2)
- WEE1 (WEE1 G2 checkpoint kinase)
- RRBP1 (ribosome binding protein 1)
- PPP1CB (protein phosphatase 1 catalytic subunit beta)
- SYNE2 (spectrin repeat containing nuclear envelope protein 2)
- CALR (calreticulin)
- ST14 (ST14 transmembrane serine protease matriptase)
- PPP1R15A (protein phosphatase 1 regulatory subunit 15A)
- ABHD2 (abhydrolase domain containing 2, acylglycerol lipase)
- CALU (calumenin)
- PLOD2 (procollagen-lysine,2-oxoglutarate 5-dioxygenase 2)
- CXCL8 (C-X-C motif chemokine ligand 8)
- PLAUR (plasminogen activator, urokinase receptor)
- ENO1 (enolase 1)
- OCLN (occludin)
- TMF1 (TATA element modulatory factor 1)
- KDM3A (lysine demethylase 3A)
- ZMYND8 (zinc finger MYND-type containing 8)
- EXT1 (exostosin glycosyltransferase 1)
- FNIP1 (folliculin interacting protein 1)
- NFKBIZ (NFKB inhibitor zeta)
- ELOF1 (elongation factor 1)
- ZBTB43 (zinc finger and BTB domain containing 43)
- MKI67 (marker of proliferation Ki-67)
- SUCO (SUN domain containing ossification factor)
- CENPF (centromere protein F)
- ARL5B (ARF like GTPase 5B)
- PPARGC1A (PPARG coactivator 1 alpha)
- RFX2 (regulatory factor X2)
- ADIPOR2 (adiponectin receptor 2)
- PJA2 (praja ring finger ubiquitin ligase 2)
- LDHA (lactate dehydrogenase A)
- PTEN (phosphatase and tensin homolog)
- TIPARP (TCDD inducible poly(ADP-ribose) polymerase)
- RASGEF1B (RasGEF domain family member 1B)
- KLF5 (KLF transcription factor 5)
- FHIP1A (FHF complex subunit HOOK interacting protein 1A)
- HLA-E (major histocompatibility complex, class I, E)
- LRRFIP1 (LRR binding FLII interacting protein 1)
- HDLBP (high density lipoprotein binding protein)
- SEC61A1 (SEC61 translocon subunit alpha 1)
- UBL3 (ubiquitin like 3)

Decreased expression (100):
- GAPDH (glyceraldehyde-3-phosphate dehydrogenase)
- FTL (ferritin light chain)
- C6orf132 (chromosome 6 open reading frame 132)
- INTS6 (integrator complex subunit 6)
- TPT1 (tumor protein, translationally-controlled 1)
- RPL35A (ribosomal protein L35a)
- RPS6 (ribosomal protein S6)
- NFAT5 (nuclear factor of activated T cells 5)
- LYZ (lysozyme)
- TMSB10 (thymosin beta 10)
- HCN1 (hyperpolarization activated cyclic nucleotide gated potassium channel 1)
- RPL23 (ribosomal protein L23)
- EPSTI1 (epithelial stromal interaction 1)
- PKM (pyruvate kinase M1/2)
- IFI27 (interferon alpha inducible protein 27)
- LRCH1 (leucine rich repeats and calponin homology domain containing 1)
- IFI6 (interferon alpha inducible protein 6)
- MT2A (metallothionein 2A)
- MAP7 (microtubule associated protein 7)
- HSP90AA1 (heat shock protein 90 alpha family class A member 1)
- SP100 (SP100 nuclear body protein)
- CHST11 (carbohydrate sulfotransferase 11)
- RNF213 (ring finger protein 213)
- FTH1 (ferritin heavy chain 1)
- RPS8 (ribosomal protein S8)
- RPL9 (ribosomal protein L9)
- AREG (amphiregulin)
- PLSCR2 (phospholipid scramblase 2)
- RPL31 (ribosomal protein L31)
- TNS4 (tensin 4)
- RPS29 (ribosomal protein S29)
- RPLP1 (ribosomal protein lateral stalk subunit P1)
- ACTG1 (actin gamma 1)
- MX1 (MX dynamin like GTPase 1)
- HLA-B (major histocompatibility complex, class I, B)
- XAF1 (XIAP associated factor 1)
- ASPH (aspartate beta-hydroxylase)
- STS (steroid sulfatase)
- MSI2 (musashi RNA binding protein 2)
- IGFBP3 (insulin like growth factor binding protein 3)
- RPL37A (ribosomal protein L37a)
- PTMA (prothymosin alpha)
- RPS13 (ribosomal protein S13)
- LCN2 (lipocalin 2)
- BICRAL (BICRA like chromatin remodeling complex associated protein)
- RPL34 (ribosomal protein L34)
- RPS19 (ribosomal protein S19)
- BCL2L1 (BCL2 like 1)
- RPS24 (ribosomal protein S24)
- HLA-C (major histocompatibility complex, class I, C)
- DDX60L (DExD/H-box 60 like)
- CYP3A5 (cytochrome P450 family 3 subfamily A member 5)
- RABGAP1L (RAB GTPase activating protein 1 like)
- RPL38 (ribosomal protein L38)
- TAF15 (TATA-box binding protein associated factor 15)
- IFITM3 (interferon induced transmembrane protein 3)
- RPS27 (ribosomal protein S27)
- NRIP1 (nuclear receptor interacting protein 1)
- SMAD3 (SMAD family member 3)
- ABCC3 (ATP binding cassette subfamily C member 3)
- RPS20 (ribosomal protein S20)
- PAN3 (poly(A) specific ribonuclease subunit PAN3)
- PDE4D (phosphodiesterase 4D)
- EPB41L1 (erythrocyte membrane protein band 4.1 like 1)
- CATSPERB (catsper channel auxiliary subunit beta)
- RPL26 (ribosomal protein L26)
- RPS11 (ribosomal protein S11)
- RPL19 (ribosomal protein L19)
- RPLP2 (ribosomal protein lateral stalk subunit P2)
- ANKRD11 (ankyrin repeat domain 11)
- RNF43 (ring finger protein 43)
- ZNFX1 (zinc finger NFX1-type containing 1)
- KPNB1 (karyopherin subunit beta 1)
- RPS25 (ribosomal protein S25)
- CST3 (cystatin C)
- RPS16 (ribosomal protein S16)
- PRKCA (protein kinase C alpha)
- B4GALT5 (beta-1,4-galactosyltransferase 5)
- RPS14 (ribosomal protein S14)
- RPS23 (ribosomal protein S23)
- VIM (vimentin)
- EIF2S2 (eukaryotic translation initiation factor 2 subunit beta)
- SNTB1 (syntrophin beta 1)
- S100A9 (S100 calcium binding protein A9)
- RAB10 (RAB10, member RAS oncogene family)
- HSPH1 (heat shock protein family H (Hsp110) member 1)
- DNAJA1 (DnaJ heat shock protein family (Hsp40) member A1)
- SPRED1 (sprouty related EVH1 domain containing 1)
- SLC38A2 (solute carrier family 38 member 2)
- DGKH (diacylglycerol kinase eta)
- ARL4C (ARF like GTPase 4C)
- FRMD5 (FERM domain containing 5)
- ISG15 (ISG15 ubiquitin like modifier)
- FAF1 (Fas associated factor 1)
- IFIT3 (interferon induced protein with tetratricopeptide repeats 3)
- S100P (S100 calcium binding protein P)
- PLA2G2A (phospholipase A2 group IIA)
- NF1 (neurofibromin 1)
- DNAJC15 (DnaJ heat shock protein family (Hsp40) member C15)
- RPL11 (ribosomal protein L11)

Gene set: Artemether_COLO 205
Artemether perturbation in COLO 205 cell line (Tahoe Therapeutics)
